Cell-essential and growth restrictive genes in BC-1
Homo sapiens, BioGRID ORCS

Genes with a significant Mageck neg score are cell essential in the Epstein-Barr virus (EBV) positive cell line BC-1|Genes with a significant Mageck pos score are growth restrictive in the Epstein-Barr virus (EBV) positive cell line BC-1

Cells: BC-1 (Primary Effusion Lymphoma Cell Line)
Setup: Timecourse, 14 Days
Phenotype: cell proliferation
Library: Brunello (human) (CRISPRn, knockout, Cas9)
Format: Pool, positive and negative selection
Genes scored: 18884
Analysis: MaGeCK
Hit criterion: Score.2 (FDR) < 0.05
Study: Manzano M (2018), PMID 30111820

Hits (912):
RPS13 NXF1 CCND2 NUTF2 DPH3 RPL6 HSPA5 RPL19 RPS4X EARS2 CCDC28A-AS1 IMP3 PSMA5 TWNK KIF11 PSMD12 RUVBL1 RPL17-C18orf32 CENATAC EIF4E NHP2 NOP56 RPS18 NDUFA1 SNRNP25
PRMT1 TAF1C HSPE1 FAU NOL10 RPL11 NPIPB3 PLK1 AP2S1 SLC2A1 MCL1 GEMIN8 RPL17 ATP6AP1 RPL23A SPDYE6 VCP PCNA MCM5 MCAT RPL35A TUFM HSPA8 SMU1 SARS2
TKT IRF4 GFM1 ZNF626 POP1 RPUSD4 GART RANGAP1 NELFCD PSMB4 ISY1 RPL37 UQCRC1 ARMC7 RPP21 RPL13 CENPM DUT RPS3A TEDC1 POLR3K GNL3 SNRPD3 EP300 GPN1
IMP4 POLR2L SFPQ NOP16 IARS2 STX4 RPL8 PPP1R11 DAD1 LSM4 ANAPC1 CSTF3 METAP2 MRPL17 HUWE1 LUC7L3 KPNB1 RPS11 AFG2B G6PD DDX54 CIAO3 ATP5F1A BUB3 CIAO1
NOB1 RPS15A PRPF19 PSMB2 SAMM50 MRPS16 COPA HSPD1 KARS1 RPL9 MAT2A STRAP RACK1 SRSF1 ITPK1 PSMG3 RFC2 MRPL41 POLR3H EIF2B3 YARS2 MED8 EIF6 RPS27 RPS8
NUS1 MARCHF5 IPO13 MAK16 GLRX5 DNM2 PWP2 NAPA TOP2A DKC1 MFN2 MRPL34 MED12 VPS13D SKA2 UBL5 PES1 TRMT112 MTREX FDX2 BANP RUVBL2 UAP1 EXOSC6 RPA3
CTR9 PGS1 ORC1 DTYMK ORC6 ANAPC11 RPL7 ALAS1 TUT1 NDUFB4 HEATR1 PSMB1 SNRPD2 USP39 POLR2K HMGCS1 AHCY RBM19 RPL36 DDX23 VARS1 GOLGA6L10 PGAM1 ATF7 RRP9
MTHFD1 GINS2 AURKB ALAD HAUS5 RPL31 ZHX1 ATP6V1A UBE2T SMARCAL1 SBNO1 RABGGTB MCM3 TRRAP PLK4 RPS16 NUBP1 PHB1 GNL3L EIF4G1 ATP6V0B ITPA DDX10 DTL GOLGA6L1
ATP5F1D MRPS7 RABGGTA NDC1 H4C12 KCMF1 ERCC3 FBL GOLGA6C ARFRP1 CEP85 MRPS21 HUS1 OGT XPO1 GTF2A2 RPS10 EXOSC4 NPIPB6 CDK1 RPLP2 CENPN EIF2B5 HARS1 HARS2
LTO1 EIF2B4 CENPO GPN2 ANKRD49 EIF3A MCM7 RPS6 GFPT1 XPO5 DNAJC11 UROD MARS2 EIF3CL PSMA6 RPSA RNPS1 NDUFB8 ATP1A1 DHX37 NDUFB7 CHERP SMC1A IPPK MRPL21
TOMM40 RPS17 PPP4C PHAX USO1 AP2M1 RPS27A GOLGA6L4 PGD RPS29 ISCA2 RPTOR NEDD8 RAN RPS24 HMBS NDUFV1 VIRMA XAB2 DOLK DOHH POLD2 RPL27A ADSL RPS20
RPLP0 GTF2H3 MRPS14 AURKAIP1 SIN3A EMG1 LRRC37A NDUFA11 RBX1 ALDOA PTPMT1 RPL18A CRNKL1 TPI1 EIF4A1 GTF2H1 ATP5PO AK2 HSPA9 MRPS34 POLE2 RPL10 PRIM1 H4C11 DNA2
CAPZB SNRPF 729574 YARS1 THOC3 TIMELESS MRPL44 NOP58 NDUFS2 HMGCR OR4F4 ARHGEF35 POLR3E PSMA7 DHX8 NSL1 WASHC1 ACTR10 PRPF8 GFER MYC EFTUD2 TIMM10 CNOT3 WDHD1
PMPCB CDRT15P3 CTC1 EIF2S1 PTCD3 UBE2Q1 TAF6L TIMMDC1 GOSR2 EIF3C SETDB1 LIPT1 PPCS MED14 RPL21 NFKB1 RPL27 ATP6V1B2 MRPL4 DUX4 RPS12 EIF3I MOCS3 TAF6 GNAQ
TANGO6 PSMD6 RBFA TUBB ARPC4 MRPL53 EEFSEC SS18L2 BUD31 CLNS1A MRPS2 BTF3 PRELID1 DIS3 SRSF6 WDR18 WDR43 LSM11 AAMP SDHA SRBD1 FCF1 ECD DDX27 PDCD2
PET117 QRSL1 CCAR1 SNRNP200 PGK1 DGAT1 HNRNPH1 GGPS1 ATP1B3 RPL18 RPL35 SPDYE2 MRPS25 COPE MARS1 PRIM2 IGBP1 MRPS23 RPF2 DHX9 LSM2 TBCE DCTN1 CENPA NOM1
ACTR2 PSMC2 CCT7 MTERF4 SLC35B1 AFG2A SKP1 EIF3D MRPS28 METTL3 CYCS TOMM20 SPATC1 ATP5F1E COX20 VPS52 EIF2S3 COX17 NUDT4 SDE2 ARCN1 CLTC IMPDH2 RPS9 GTPBP4
FAM50A UQCRQ SNRPD1 KTI12 ELAC2 MRPL40 PREB COQ2 CARS1 INTS11 MBTPS1 MCM2 IK WDR24 LZTR1 POT1 RFC3 RBM22 TPR QARS1 DCTN5 PSMD4 PDE12 BRCA1 TERF1
SF3A1 PRPF38A PSMD14 TSLIG1 PAFAH1B1 COPS3 CDC16 TNPO1 POLR2I PRELID3B RFT1 PSMA4 HNRNPC SPEN TAF4 PLRG1 DARS1 SDAD1 MRPS18A SNRNP40 TPT1 EEF1A1 YRDC RTCB MDM2
DYNLRB1 NAA30 UXT COX15 ATL2 INTS4 COASY WDR77 COX7C SLC7A6OS RPS23 HIRA MRPS26 PPP2R1A TAF1B ZNHIT2 PELP1 PCYT1A EEF2 TRIM49C MRPL15 MPV17L2 ZCRB1 MYB U2AF1
POLR2F PPP1R15B GET3 XRCC6 CENPK ABCF1 RPL3 RRN3 CDC37 NOP14 CCT3 RARS2 CFAP298 TUBGCP3 SOD2 HSCB CS RPL24 SRP54 RAD9A SLC19A1 INTS8 DDOST TADA1 SMARCA5
HAUS7 NUP160 RPA1 CHCHD1 PDRG1 SMC2 PHF5A TXN RPE LRR1 RPS21 RELA DPAGT1 DGCR8 LRPPRC SF3B5 PSMC6 HEMK2 MRPS12 GINS1 TUBA1B PNPT1 PRPF38B SMN1 POLE
GBF1 NUP155 EXOC3 MRPL57 NLE1 NCBP1 AKIRIN2 SGF29 TRAPPC11 NDUFB10 LIN9 NOP10 POLR1C RSL1D1 RPL5 RAD21 AARS1 DHFR NOP2 H2AZ1 INTS1 SPDYE2B TP53TG3C MIOS CSE1L
DNLZ EIF4A3 TTI1 TCP1 DCTN2 YME1L1 NUP43 MAU2 SHQ1 FBXL6 ATP6V0C DCAF1 VARS2 NDUFA6 RMP64 SDHD GTF3C4 CCNA2 LRRC37A3 NARS1 RPS2 IDH3A NAA50 EXOSC2 LARS1
CLP1 GCN1 SRSF2 NOC4L PUF60 NCAPD3 VPS28 WDR12 AGAP4 MYBBP1A MVD SMARCB1 MCM6 ZPR1 UQCRH HNRNPA1 SNAPC2 CYC1 ECT2 TAF2 CCS ZRSR2 CWC15 UBA1 KANSL3
SSB SRSF7 SMC4 NDUFB2 POLR1H CDC73 RTEL1 RPS26 CKS1B NDUFAF8 SYS1 MMS19 DDX20 CHAF1A POLR2A FARS2 NELFB ATP6V0D1 NUP107 BAGE2 LYPD2 MRPL10 SMARCD1 THOC5 TOP3A
UBE2Q2P16 ELP1 TAFAZZIN TRIM43 PSMC4 ALG13 VPS33A RAD1 TBCC COA6 AFG3L2 PRMT5 HK2 TELO2 PARS2 CHMP6 GTF2E2 ABT1 RCL1 THOC2 TSPY4 PHB2 LSM7 FAM157A PPAN
DNAJA3 DNAJC9 HSD17B10 PSMD7 TNPO3 ZNF407 TERF2 PSMD3 CIAO2B ETF1 YKT6 SAP18 PTPN23 NBPF4 RACGAP1 CPSF3 RNGTT EIF2B2 WDR73 COX11 RBBP4 POLA2 TP53RK WDR36 TAF7
USP36 OR4F17 SRP14 SPC24 ZNF217 RPL30 ALG1 ASH2L ALG2 PRORP STX18 EIF3E TMEM258 PRAMEF15 GTF2B GTPBP6 RPAIN MPHOSPH10 DDX18 TOMM22 ANAPC2 UTP20 NAT10 GTF3C3 SPDYE1
NDUFA2 PSMB7 SAE1 RAD51 KIF18A CEBPZ H3-3A TIMM29 DDX56 DHX15 ZNF830 RNF40 BRIX1 UTP6 UBA52 TBL3 SUPT4H1 H2BC15 INTS15 FBXW11 USPL1 PCBP1 DHX33 SBDS NCAPD2
WEE1 PRPF3 FPGS RPL7A ATXN2L NADK PYCR3 RPS19 DMAP1 ABHD17A SNRPG ESPL1 NCAPG2 FARSA RRM1 EIF1AD METTL1 VMA12 UTP15 INTS14 PMF1-BGLAP GEMIN2 TP53INP1 NIPBL TARS2
CKAP5 RSL24D1 UTP11 SPRR2B NFS1 VMP1 ZNG1E ANKRD20A3P CGB3 MTO1 CHTF18 SMC3 UTP23 RRP15 CDK12 SF3B3 CDT1 PCID2 RPS19BP1 TRIT1 RPL26 SMG5 IARS1 MRPL36 PMPCA
CHURC1-FNTB COX6B1 ACTR1A POMZP3 PSMC5 ATP5PD EXOSC9 DNAJC17 MRPS6 POLR3A ESF1 SEPHS2 SLC52A2 DEXI EIF3B PSMA2 CRCP MTG1 BCL2L2-PABPN1 EIF3G RPA2 UBR4 NOL6 PSTK YJU2
RNMT CDC23 POP7 MEPCE XRCC5 ASIC1 FAAP100 BUD13 RPL34 FASTKD5 RAD51C RNPC3 CHMP3 GTPBP8 SPAG1 MRPS18B RHPN1 HAUS6 RPP30 FANCI RPS7 PDCL TEDC2 DDX51 MYBL2
HYOU1 SEH1L CCT6A UHRF1 IFITM3 MIS18BP1 PTDSS1 NSMCE3 UMPS ABCE1 SNRNP35 MED21 SUMO1 SLC25A44 UQCRFS1 TSR2 SRP9 UBE2I SLX4 EEF1G STARD7 NMD3 AQR MRPL12 UBA3
MIS18A SPOUT1 DDX46 RPS5 ERCC2 WDR25 SNIP1 ATIC MRPS30 DHPS TBCD JTB DLST ACO2 ELP2 H2AC13 ILF3 RPS14 DPY30 RPL39 ABHD11 ELP5 SNAPIN DNTTIP2 ATG9A
HCFC1 MRPS10 TTC27 ALG1L2 NUP85 ISG20L2 TRIM49D2 NAE1 CFAP20 SLC7A13 SNAPC5 CHKA
